Gene set: BRD-K85606544_HKI-272_PC3_24.0_h_10.0_um
Species: Homo sapiens
Database: Harmonizome dataset LINCS L1000 CMAP Signatures of Differentially Expressed Genes for Small Molecules
Set type: small molecule perturbation
Association: gene-small molecule associations by differential expression of gene following small molecule perturbation
Measurement: gene expression by L1000 assay

Increased expression (50):
1060P11.3, AARS1, ASNS, BEX4, CARS1, CBS, CCDC92, CPT1A, CRABP1, CRYAB, DDIT4, EIF4EBP1, GARS1, GSTA1, H1-2, H2BC5, H2BC7, H2BC8, H3-3B, HERPUD1, HMOX1, INHBE, KLF6, MAGED2, MAN1A1,
MARS1, MTHFD2, NUPR1, PCK2, PHGDH, PMAIP1, PRUNE2, PSAT1, PYCR1, SEL1L3, SHMT2, SLC1A4, SLC38A1, SLC7A1, SLC7A11, SLC7A5, SPINK1, SPINK2, STC2, STMN2, SYT1, TPD52, TUBA1A, WIPI1, XPOT

Decreased expression (16):
ACP3, ANO1, CCDC86, GPI, IL1B, KCTD12, KRT7, LRIG1, NOP56, NUDT15, PPIF, SRM, TGM2, TJP2, TM4SF1, TNFSF10
